Organism: Homo sapiens
Source: Enrichr library LINCS L1000 Chem Pert
Set type: genes differentially expressed after treatment with a drug or compound
Resource: https://clue.io/

Up-regulated or higher (23):
ADH1B BAMBI CFD CKB CX3CR1 FGFR3 GSN HOPX IL18 METRN OSR2 PTGIS SEMA3C SESN1 SLC39A8 SLPI SPINK1 SPON1 SPON2 SYNGR1 TENT5A TSPAN13 TUSC3

Down-regulated or lower (45):
ANPEP, AOC1, APOLD1, AQP3, ATF3, CD44, CD9, CXCL8, DUSP2, DUSP4, EGR1, EGR2, EGR3, EMP1, EPHA2, F2RL1, FOSL1, GALNT3, GATA3, GCH1, HBEGF, HOXA10, IER3, ITGA6, LTF,
MAFF, MPPED2, MYC, NR4A3, NTRK2, PDE4B, PFKP, PHLDA1, PRPS1, REEP5, RGCC, SCGB1D2, SELE, SERPINA1, SGCB, SGK1, SOX9, THBS1, TM4SF1, VNN1

Gene set: LJP006 BT20 3H-afatinib-0.12
